Gene set: CPC009 MCF7 6H-carbidopa-10.0
Species: Homo sapiens
Database: Enrichr library LINCS L1000 Chem Pert
Set type: genes differentially expressed after treatment with a drug or compound
Resource: https://clue.io/

Up-regulated or higher (55):
BFSP1, ZKSCAN5, NR0B1, ASH1L, TAFAZZIN, PPP1R14B, ATP6V0A1, CCDC85C, BBIP1, LOX, RPA1, TMT1A, MARS1, NPDC1, H2AX, APOC4, KBTBD11, PSG3, BRCA2, DDX28, ANK2, CCHCR1, APOD, CARHSP1, HSPG2,
ABCC5, IL16, MYCBP2, C8A, ATP6V0A2, ZNF646, KLHL35, IGHM, REEP4, MAGI1, CEBPZ, RREB1, ZNF329, NPEPL1, C5, L1CAM, TBC1D1, NEUROD6, TANC2, ASGR2, KRT6A, RTN3, RAB27A, NR0B2, CHAC1,
WASHC3, RPL18, ZNF768, KCND3, PHKA1

Down-regulated or lower (25):
AGL AGRN APEH ARL2BP ART3 ATP5PO BABAM2 BCAT1 BCLAF1 CASP10 CDK10 CEP57 COCH DCAF13 DHDDS ECEL1 EPHA3 GSTZ1 HADHA HSD17B12 LPCAT4 NTRK2 PCMT1 PIK3C2B SMAD3
